# MCF7 CLEVUDINE 100NM 24H

Organism: Homo sapiens
Source: Enrichr library Sciplex Drug Perturbation Signatures 2025
Set type: genes differentially expressed after treatment with a drug or compound
Resource: https://jaspar.elixir.no/

Up-regulated or higher (499):
ABCC3 ACAP2 ACBD3 ACBD6 ACTN4 ADAMTS17 ADCY1 ADCY8 ADGRV1 ADNP AKIRIN1 AKT1 ALDH1A1 ANAPC5 ANKIB1 ANKRD13C ANKRD17 ANKRD28 ANP32A ANXA4 AP1S1 AP2A2 APLP2 APPBP2 AREL1
ARFIP1 ARHGAP5 ARHGDIA ARID4B ARL15 ASAP1 ATP2B1 ATP6AP1 ATP9A ATXN1 AVL9 B3GALNT2 B4GALT1 BAIAP2 BAZ1A BCAT2 BCR BMP7 BMPR2 BRD3 BRIP1 CALCR CALU CAMSAP2 CBFA2T3
CCND1 CCNI CCSER1 CDC14A CDKAL1 CELSR1 CELSR2 CEMIP2 CEPT1 CHCHD3 CHD3 CHD4 CHD7 CHRNA5 CLASP1 CLDN3 CLIP1 CLSTN1 CMIP CMTM8 CNKSR3 COBL COBLL1 COL18A1 COX4I1
COX6C CRIM1 CRK CSRP1 CST3 CTDSPL2 CTNNA1 CUTA CUX1 CYP20A1 DBNDD1 DCAF6 DCBLD2 DCTN1 DDI2 DENND4A DENND4C DENND5B DHX9 DLG1 DLGAP4 DMXL2 DNAJC6 DNMBP DOCK1
DOCK7 DSPP DSTN DUSP16 DYM EEF1A2 EEF2K EFL1 EFR3A EFTUD2 EGR1 EHBP1 EIF2AK3 EIF3H EIF4G3 EMB EMSY ENO1 ENOSF1 ENOX2 ENSA EPS8L2 ERBB4 ERC1 ERCC6L2
ERGIC1 ERO1A ERRFI1 EVL EXOC4 EXT1 FAM120A FAM168A FAM222B FBXL17 FBXO36 FCHSD2 FDFT1 FHIT FLII FMN1 FNBP1 FNDC3B FOCAD FOXA1 FOXP1 FTH1 GAB2 GAPVD1 GCLC
GIPC1 GIT2 GLDN GNA13 GNA14 GOLM2 GPC1 GPR39 GPRC5A GSPT1 GULP1 GXYLT1 HCFC1 HDGFL3 HECW2 HELLS HIF1A HIPK3 HNRNPC HNRNPF HNRNPU HPCAL1 HRNR HSPD1 IFT43
IGDCC3 IKZF2 ILKAP IMMP2L IREB2 IRF2BPL IRF3 IRS2 ITCH ITGA2 ITGB5 ITGB6 ITPKC ITPR2 JAK1 JMJD1C JMJD8 JMY JPT1 KALRN KATNIP KAZN KDELR1 KDM5B KHDRBS1
KIAA1549 KPNA4 KRT80 KRTAP11-1 KYNU LASP1 LDHD LITAF LMNA LOC102724023 LPCAT1 LPP LRCH3 LRRFIP1 LRRFIP2 LTBP1 MACC1 MAGI3 MAN2A1 MAPK8 MARK3 MAVS MAZ MBNL3 MBOAT7
MED13L MGMT MGRN1 MICU1 MINDY3 MLEC MLLT10 MPP2 MRPL13 MRTFB MTHFD1 MUSK MYBL2 MYO10 MYO1E MYO5C MYO9A MYOF N4BP3 NAA50 NALF1 NAV1 NBEA NCKAP5 NCOA2
NCOR2 NDUFAF6 NEBL NECAB1 NEK8 NETO2 NINL NOC2L NOL8 NOTCH3 NRCAM NRIP1 NRXN2 NT5C2 NT5C3A NUP160 NUP210 OGA PA2G4 PABPC1 PAPSS2 PARD3 PCBD2 PCDH9 PCGF6
PDCD4 PDCD6IP PDE4D PDE7A PDXK PDZRN3 PER2 PFDN4 PFKP PHACTR2 PHPT1 PIGU PITPNC1 PKN1 PLCB1 POLD3 POLDIP3 POLK POLR2I POMT1 PPFIA1 PPIB PPM1D PPP1CA PPP2R2C
PPP4C PRKCI PRKG1 PRLR PRPF8 PSMB2 PTBP2 PTEN PTK2 PTPN12 PTPRG PTPRK PUM1 PUM2 PUS7 QKI R3HCC1L RAB11FIP1 RAB3D RAB40C RAB6A RABGAP1L RAD18 RAD23B RAPGEF2
RB1 RBL1 RBM4 RDX RERE REV3L RGS6 RHOBTB3 RLF RNASE3 RPL11 RPL13A RPL15 RPL21 RPL30 RPL35 RPL35A RPL36 RPL37 RPL37A RPL38 RPL41 RPL5 RPLP0 RPLP1
RPS11 RPS12 RPS15A RPS16 RPS17 RPS18 RPS2 RPS24 RPS27 RPS3 RPS5 RPS9 RPSA RSRC1 RTF1 RTN4 SACK1H SAMD1 SAMD4A SAMTOR SCAPER SCMH1 SDC4 SDK1 SEC61A1
SELENOF SEMA3C SEPTIN11 SEPTIN9 SERBP1 SERINC5 SERPINA3 SET SGCG SH3BP5 SHANK2 SHISA9 SHLD2 SLC12A2 SLC25A25 SLC25A33 SLC30A5 SLC35E3 SLC38A1 SLC39A11 SLC39A6 SLC4A7 SLC7A5 SMARCC1 SMC5
SMG1 SMIM14 SMURF1 SMURF2 SNRPB SNTB2 SNX13 SNX29 SP3 SPRED2 SPSB1 SPTBN2 SQSTM1 SRFBP1 SRSF10 SSH2 ST3GAL1 STARD13 STAT3 STK40 SUCO SUGP2 SVIL SYNCRIP SYTL2
TACC1 TANC2 TBC1D14 TBC1D9B TBK1 TCFL5 TFDP2 TFF1 TGOLN2 THBS1 THRAP3 TIAM1 TIMP3 TM7SF2 TMED3 TMEM117 TMEM120B TMEM150C TMEM160 TMEM44 TMEM87B TMX4 TNFRSF21 TNRC18 TOB2
TOM1L2 TONSL TOP1 TOPBP1 TPM4 TPRN TRIB3 TRIM24 TRIM33 TRIM37 TRIO TRPS1 TSC22D1 TSEN54 TTC7A TTC7B TUBGCP2 TULP4 UBE2D2 UBE4A UGDH ULK2 USP36 USP39 USP42
USP47 USP54 UTRN UVRAG VAV3 VGLL4 VMP1 WAC YWHAQ YWHAZ ZBTB20 ZBTB35 ZBTB4 ZFHX3 ZFP36L2 ZFR ZNF106 ZNF217 ZNF367 ZNF609 ZNF627 ZNF704 ZRANB3 ZZZ3

Down-regulated or lower (499):
ABCC5, ACIN1, ACLY, ACTL6A, ADAMTS19, ADARB1, AGAP1, AGR2, AMZ1, ANK3, ANKRD11, AP1B1, AP1G1, AP2B1, APOLD1, AREG, ARFGEF1, ARHGAP11B, ARHGAP21, ARID1A, ARID1B, ARID5B, ASH1L, ASPM, ATF6,
ATOSA, ATP11B, ATRNL1, ATXN2, BCAS1, BCAS3, BCL2, BIRC6, BLZF1, BMPR1A, BPTF, BRD8, BRMS1L, BTBD7, BTRC, BZW2, CABIN1, CALR, CAMKMT, CASP8AP2, CCDC142, CCDC170, CCNF, CCT2, CDC42BPB,
CDK5RAP2, CDR2, CEACAM5, CENPE, CENPF, CENPP, CEP350, CHD6, CHD9, CKAP5, CLDN7, CLIC1, CNNM2, CNOT4, COG5, COPE, COX8A, CPEB3, CREB1, CREBBP, CTNND2, CTPS1, CTSH, CUL3, CYB5B,
DARS1, DCAF1, DCAF7, DCP1A, DCPH1, DDB1, DDB2, DDX27, DDX42, DENND1A, DENND1B, DHCR7, DHDDS, DIP2B, DLC1, DLG5, DLGAP5, DNAJA1, DNAJB14, DNAJC7, DNM2, DSCAM, DSG2, DST, ECD,
EEF2, EIF2AK2, EIF3E, EIF3I, EMP2, EPHA4, EPS15L1, ERBB3, ESR1, ESRP1, EWSR1, EXOC6B, EZR, FAM168B, FASTKD4, FBXO34, FGF12, FIRRM, FKBP15, FRK, FRMD5, FRYL, FUT8, GALNT6, GAPDH,
GATA3, GATAD2B, GFRA1, GIGYF2, GLYR1, GNGT1, GPATCH2, GPATCH8, GPC6, GPSM2, GREB1, GREB1L, GRHL2, GRN, GRSF1, GSE1, GTF2A1, GTF3C1, GTF3C2, H2BC5, H3-3B, HDAC8, HEATR5B, HECTD4, HELZ2,
HERC1, HIPK1, HIPK2, HIVEP3, HMCN1, HMGB1, HMGCS1, HNRNPA1, HS6ST1, HSBP1, HSDL2, HSP90AA1, HSPA4, HSPA8, HSPA9, HSPB1, HUWE1, ICA1, IFI27, IGF1R, IGFBP4, IGFBP5, INO80D, INPP4B, INVS,
IRS1, ISG15, ITPRID2, JARID2, KANSL1, KAT6B, KDELR2, KIAA1671, KIAA1958, KIF14, KIF18B, KIF27, KIF4A, KIF5B, KMT2A, KNL1, KPNA1, KPNA2, KRT18, KRT19, KRT8, LAMP2, LARGE1, LARP1, LARP4B,
LGALS3BP, LIMK2, LLGL2, LMBR1, LMX1B, LRBA, LRIG1, LRRC1, LTN1, LURAP1L, LY6E, MACF1, MACROD1, MACROD2, MACROH2A1, MAGT1, MALRD1, MAP2K5, MAP3K3, MAPK1IP1L, MARK2, MASTL, MBD5, MBTPS1, MCCC2,
MDM2, MEA1, MECP2, MED12, MED12L, MED13, MED27, METTL16, MIA3, MIS18BP1, MKI67, MKLN1, MRTFA, MSI2, MTG2, MTPN, MUC16, MXD1, MYH14, NBR1, NCAPD2, NCOA1, NCOA3, NDUFS6, NEDD4L,
NEDD8, NFIB, NHERF1, NKTR, NOS1AP, NPNT, NR2F2, NRDC, NSD3, NT5DC1, NTN1, NUMB, NUP188, NUP58, NVL, OLA1, OSBPL10, OSBPL2, P4HA1, PAFAH1B1, PAK4, PARD3B, PARP9, PBX1, PCMT1,
PDS5A, PDS5B, PDSS2, PGK1, PHF20, PHF21A, PHKA2, PIEZO1, PIK3C2B, PIK3R1, PIP4K2A, PITPNB, PKM, PKN2, PKP4, PLEKHA7, PLXNA4, PMM2, PMP22, POM121C, PPIG, PPP1R1C, PPP2R2A, PPP2R5C, PPP2R5E,
PPP3CA, PPP4R3A, PRKAR1B, PROC, PRPF19, PRPF3, PRPF40A, PRPF6, PRR11, PRRC2B, PRRC2C, PSMA3, PSMA7, PSMB7, PSMD14, PSMD6, PTCD3, PTGES3, PTP4A2, PYGB, QSER1, R3HDM1, RAB11FIP3, RAB2A, RAB3GAP1,
RABGAP1, RAD17, RAP1GDS1, RAPH1, RASSF8, RBM25, RC3H1, RCOR1, RDH11, RFX7, RGS3, RHOD, RMND1, RMND5B, RNF111, RNF130, RNF213, RPL3, RPL32, RPL4, RPN1, RPRD2, RPS13, RPS14, RPS15,
RPS28, RPS6KB1, RPTOR, RTF2, RTN3, RUNDC1, RUNX1, RXRA, RYK, SAFB, SCAF8, SCARB2, SCD, SCUBE2, SEC11A, SEC24C, SENP5, SEPTIN6, SERINC1, SERINC3, SETD2, SETX, SF3B2, SHARPIN, SIAH2,
SIK3, SIPA1L1, SIRAL2, SLC1A5, SLC24A3, SLC35F5, SLC38A10, SLC39A9, SLC44A1, SLC44A2, SLC6A14, SLC6A4, SLC7A1, SLMAP, SMIM44, SNRPA1, SNW1, SNX1, SNX6, SON, SPAG9, SPATS2, SPG21, SPOPL, SPPL2A,
SREBF2, SRGAP1, SRP54, SRRM2, SS18L1, SSR2, ST3GAL3, ST6GALNAC2, STAM2, STARD10, STAT1, STT3B, STX6, SULF2, SYNE2, SYPL1, SYTL5, TAF12, TBC1D9, TBL1X, TBL1XR1, TCF25, TFAP2C, THADA, THOC2,
TJP1, TJP2, TLE1, TM7SF3, TMBIM6, TMED9, TMEM132A, TMEM164, TMEM178B, TMEM243, TMEM64, TMOD3, TMPRSS4, TNRC6B, TOP2A, TPM3, TPR, TRIP11, TUBD1, TXNIP, UBAC2, UBAP2, UBAP2L, UBC, UBE2E1,
UBE2H, UBE2J2, UBL3, UBTF, UGCG, UNC45A, UNK, UQCRC2, URB1, USO1, USP14, USP15, USP32, VAPB, VAV2, VDAC2, VEZF1, VKORC1L1, VPS50, VPS72, WAPL, WASL, WDR36, WFS1, WRN,
WWC2, WWOX, WWP1, XBP1, XPNPEP3, XPO7, XPOT, YWHAE, ZBTB43, ZBTB7A, ZC3H18, ZC3HAV1, ZDHHC20, ZER1, ZHX3, ZMYM2, ZMYND8, ZNF277, ZNF346, ZNF398, ZNF425, ZNF654, ZNFX1, ZSWIM6
